Organism: Homo sapiens
Source: CM4AI KOLF21J CRISPRi Gene Perturbation Atlas, Harmonizome

Up-regulated genes (228):
DCAKD, ADAM18, TTC16, TMEM213, ATP5F1B, SRGN, JPH2, LY6G6C, GRIN1, SPACDR, PLA2G2A, DND1, MMEL1, CELF6, EIF3CL, TIAL1, LCNL1, SLC25A44, NWD1, TCHH, B4GALNT1, IZUMO3, C20orf144, PSCA, NPIPA6,
SST, ASB6, SCAMP5, MINDY4B, FZD8, FRMPD2, SLFN14, RTL10, NMBR, MSMP, S100A1, NSG2, FSD2, CDKN2A, PRR18, C22orf15, DQX1, ANKRD53, SLC5A7, TMEM275, NHLH1, SERPINC1, PLGLB1, CLEC5A, VOPP1,
CDX2, ZNF534, ASGR2, OCM, CIMIP5, KLK4, DMAC2, ACTA2, SERPINB8, SLC35A2, EPPIN, TNS4, SLC14A1, KCNE4, TFPI, CCL17, LINGO2, NR1H4, FGF22, CRIP1, NPY5R, CST6, CBFA2T3, TPSD1, ACTA1,
SLCO1C1, PLGLB2, BHLHE40, C19orf53, BHMT, LOXHD1, MTNR1B, MYCT1, DDN, CRIP2, GOLGA6B, VPS25, LYVE1, MPIG6B, EEF1AKMT3, PCNT, PLP1, CATSPERD, TSPAN19, PIEZO1, NYX, PTPRQ, CYP27B1, NPAP1, AP3S2,
ZNF280A, TSSK1B, DOK7, SPINK13, SPOCK2, PLSCR2, NLRP14, SHC4, KRTAP13-4, PRR29, ADAM21, CD79A, PELI3, CXCL3, AIPL1, TMEM169, SPAG8, TAAR1, MMP11, SERPINB2, RAI1, TP53INP2, ZNF34, ZNF470, PNLDC1,
ACOT9, ZNF575, SAMD15, MFNG, IL10RA, FNDC9, LEF1, MMP20, NXPH2, KLHL35, SLC36A2, ATP2A1, POU3F2, CXCL13, SRMS, TMEM144, CCDC198, GRIN3B, C22orf42, MAS1, ADAMTS4, SPHK1, PSEN1, SPATA25, PDYN,
TACC2, PANK4, FBXL19, TTLL9, HTR1E, RNF111, TCAP, GPR22, ROBO4, UBE4A, GIPR, SENP8, PRR14L, HS3ST6, APEH, KLK7, RIPOR3, BEST3, DMRTC1, TNFRSF13B, SLC2A7, DUSP16, VSTM2A, TSGA13, SMIM40,
JOSD2, JSRP1, CEACAM21, ATG2B, MS4A4E, SCGN, SLC2A5, NKX3-1, GHDC, CHL1, FABP2, MEOX1, KCTD8, ULBP1, TPBGL, C19orf67, ZSWIM2, STON1, ZMYND15, LMNTD2, TDRD5, PCDHAC2, H3C6, MIA, SLC46A2,
SPEGNB, GDPD3, AHSG, TRIM7, ZNF284, SPDYE6, PCDHAC1, RNF20, HCRTR2, PLOD3, FABP9, NR2C1, ANKRD31, DDX43, RBP2, RNF133, ZNF132, RERGL, RFPL3, NCAPG2, TBXA2R, KCND1, SLC46A3, IL23R, NUTM2D,
ZNF570, SLC22A24, TXLNB

Silenced gene: AGAP9
